Organism: Mus musculus (genes given as human orthologs)
Source: Harmonizome dataset RummaGEO Gene Perturbation Signatures
Set type: gene perturbation
Association: gene-gene perturbation associations by differential expression of genes across RNA-seq samples from NCBI GEO
Measurement: gene expression by RNA-seq

Increased expression (1028):
ABAT, ABCA9, ABCC3, ABHD17B, ABHD17C, ABI1, ABRACL, ACAP2, ACBD3, ACE, ACOT9, ACP5, ACSF2, ACSS3, ACTG1, ACTG2, ACTR2, ACVR2A, ACVRL1, ADAM10, ADAMDEC1, ADD3, ADGRE5, ADGRG3, ADRB2,
ADRB3, AGFG1, AGO2, AGPS, AHNAK, AHSG, AKAP19, AKIRIN2, ALS2, ALS2CL, AMIGO2, ANGPT1, ANKRD13C, ANKRD44, ANP32B, ANXA5, ANXA6, AOX1, AP1S2, AP3S1, APBA2, APOC1, APPL2, ARAP2, ARF4,
ARF6, ARFIP1, ARHGAP19, ARHGAP20, ARHGAP31, ARHGAP6, ARHGEF11, ARL1, ARL4A, ARL4C, ARL6IP1, ARMC1, ARPC2, ARPC5, ARRB1, ARSI, AS3MT, ASAH1, ASAP1, ASB2, ASF1A, ATAD1, ATF1, ATF3, ATG5,
ATP13A3, ATP1B3, ATP2B1, ATP6AP2, ATP8A2, B2M, B3GNT5, BCAS2, BCL10, BCLAF3, BID, BLOC1S2, BMI1, BORA, BPIFC, BRCC3, BTBD1, BTG1, BTG3, BTNL9, BUB1, BZW1, C11orf97, C19orf38, C1D,
C1orf52, C1QA, C1QB, C1QC, C21orf91, C3orf52, C6, C9orf152, CA2, CAAP1, CAB39, CAB39L, CACNG4, CACUL1, CAGE1, CALM1, CALM2, CALR, CAMK2A, CAMK2N1, CAMK4, CAP2, CAPN12, CAPZA2, CARD11,
CARNMT1, CAV2, CBFB, CBX3, CCDC25, CCDC71L, CCN1, CCNA2, CCNB1, CCNC, CCNI, CCNYL1, CCR4, CCR7, CCR8, CD160, CD164, CD2, CD244, CD34, CD36, CD4, CD44, CD5, CD52,
CD53, CD5L, CD6, CD63, CD7, CD83, CD8A, CD8B, CDC14A, CDC25B, CDC42, CDC42BPB, CDC50A, CDK17, CDK5R1, CDKN1B, CDKN2AIP, CDKN2B, CDON, CDS1, CEBPB, CELF2, CENPA, CENPL, CEP135,
CEP55, CEP57, CFAP46, CHAC2, CHIC2, CHIT1, CHMP1B, CHMP2B, CHP2, CHPT1, CHST2, CIAO2A, CIART, CIP2A, CISD2, CITED2, CKAP2L, CKS2, CLDN2, CLDND1, CLEC4D, CLEC4E, CMAS, CMPK1, CMPK2,
CNN1, CNN2, CNRIP1, COL6A3, COLQ, COQ10B, CORO7, CPEB4, CPNE3, CPOX, CREB1, CREM, CRLS1, CRYBG2, CRYZL1, CSF1, CSF1R, CSGALNACT1, CSGALNACT2, CSNK1A1, CSTF2, CTCF, CTSG, CTSS, CX3CR1,
CXCR6, CYCS, CYP19A1, CYP1B1, CYP20A1, CYP7A1, CYRIB, CYTIP, DACH1, DAP, DAPP1, DBF4, DDX3X, DDX5, DEK, DENND3, DENND6A, DEPDC1, DEPDC1B, DEPTOR, DHRS11, DHX15, DIPK1A, DLD, DMPK,
DMWD, DNAH12, DNAJA2, DNAJB11, DNAJB4, DNAJB9, DOCK5, DOK2, DPP4, DPYSL2, DR1, DRC9, DST, DUSP1, DUSP10, DUSP11, DUSP2, DUSP5, DUSP6, DYSF, DZIP1, DZIP1L, EBAG9, ECT2, EDEM3,
EFR3A, EID1, EIF1AX, EIF4G2, ELF1, ELOC, ELOVL5, EMILIN2, EMP1, ENC1, EPC2, EPS15, ERC1, ERG, ETF1, EVI2A, EVL, EXOC5, EXOSC3, F2R, FAM107B, FAM169A, FAM204A, FAM20A, FAM240A,
FAM8A1, FBLN7, FBXL3, FBXO33, FFAR2, FGF3, FGF8, FGFR1, FIGNL1, FLNA, FLT3LG, FMR1, FOS, FOXN2, FOXO1, FRMD4B, FYN, FZD4, FZD5, G3BP2, GABPA, GABPB1, GADD45A, GADD45B, GALC,
GALNT1, GALNT7, GATAD1, GBE1, GBX2, GCH1, GCK, GCNT4, GDI2, GDPD5, GFRA1, GGT5, GIMAP4, GIMAP8, GLA, GLIPR1, GLIPR2, GLUL, GM2A, GMNN, GNA15, GNAI3, GNG12, GNG5, GOLGA7,
GOLPH3, GP9, GPD2, GPR146, GPR171, GPR3, GPR83, GPSM2, GRB2, GSK3B, GSN, GTF2A1, GTF2A2, GTF2E2, GXYLT1, GZMB, H2AZ1, H3-3A, H3-3B, H3C13, HAP1, HBS1L, HCCS, HDIP1, HDX,
HECA, HECTD2, HERPUD2, HEXIM1, HEY1, HEYL, HHEX, HIF1A, HLA-DOB, HMGB1, HMGB2, HMGN2, HMGN5, HMMR, HNRNPA2B1, HNRNPA3, HNRNPH1, HNRNPH2, HNRNPLL, HOMER1, HPGD, HSF2, HSPA12A, HSPA12B, HSPA13,
HSPA5, HYPK, IBTK, ID2, IDS, IER3, IER3IP1, IER5, IFI30, IFRD1, IFT81, IGF1, IGFBP4, IKZF1, IKZF3, IKZF5, IL15, IL1R1, IL2RB, IL31RA, INPP5B, IPMK, IPO8, IPO9, IQCF5,
IRF4, ITGA2, ITGA9, ITGAM, ITGAX, ITGB2, ITGB7, ITGB8, ITIH5, ITM2A, IZUMO1R, KBTBD7, KCNH8, KCNS3, KCTD12, KCTD9, KDM7A, KIF18A, KIF2A, KIF5B, KIT, KLF11, KLF2, KLF4, KLF6,
KLHL28, KLHL41, KPNA4, KRAS, KRCC1, KRR1, KRT32, LACTB, LARP1B, LATS2, LBR, LCP1, LDLRAP1, LEFTY2, LGMN, LIF, LIMD1, LIN54, LIN7C, LIPG, LMO2, LMO4, LMTK1, LNPK, LOC124904660,
LPCAT2, LRRC25, LRRC4B, LRRN3, LSM14A, LSM5, LY9, LYL1, LYPD3, LYPLA1, LYSET, LYSMD3, MAD2L1, MAFB, MAGOHB, MAN2A1, MAPK11, MAPRE1, MARCHF7, MARCKS, MATCAP2, MBIP, MBNL1, MC4R, MC5R,
MCHR1, MCL1, MCTP1, MCUR1, MDGA1, ME1, MED13, MED7, MEF2A, MEIS1, MEMO1, MERTK, METAP2, MEX3C, MFHAS1, MGAT2, MGAT5, MIA2, MICAL1, MIER3, MMD, MMP13, MMP17, MOB1B, MOB4,
MORF4L1, MPO, MPP4, MRC1, MRPS30, MSC, MSN, MTDH, MTMR1, MTMR12, MTMR6, MTPAP, MTPN, MTURN, MTUS1, MUCL3, MYADM, MYCBP, MYH10, MYLIP, MYOC, MZT1, NAA30, NAA50, NADK2,
NAPG, NAPSA, NBEAL1, NCAPG, NCEH1, NCF1, NDC80, NDFIP1, NDRG2, NECAB1, NEDD1, NEDD9, NEFL, NEK2, NEK7, NEURL3, NFATC3, NFE2, NFKBIZ, NFYB, NIBAN1, NIBAN2, NKAP, NPTN, NQO1,
NR4A1, NR4A2, NRGN, NRIP1, NRXN1, NT5C2, NT5E, NTRK3, NUDCD2, NUDT4, NUS1, OAS3, OR52D1, OSBPL8, OSBPL9, OSTN, OTUD1, OTUD4, OXCT1, P2RX7, P2RY1, PABIR2, PACRG, PAFAH1B1, PAQR8,
PAQR9, PARD3, PARM1, PARPBP, PBRM1, PCDH7, PCDHA6, PCMT1, PCSK1, PDCD6IP, PDCL, PDE11A, PDE7A, PDGFRB, PDLIM4, PDP1, PDPK1, PELI1, PENK, PFDN4, PGRMC1, PHETA2, PHF20L1, PHLDA1, PIAS2,
PICALM, PIM1, PITX2, PKN2, PKP4, PLA1A, PLA2G7, PLAU, PLAUR, PLBD1, PLCL2, PLEK, PLEKHA3, PLEKHA8, PLEKHF2, PLEKHM3, PLK2, PLSCR4, PLTP, PLXND1, PMAIP1, PMEPA1, PMP22, PNOC, PNRC1,
PODXL, POLE4, POLG, POLR2K, POU2F2, PPP1CB, PPP1R12A, PPP1R2, PPP2R2D, PPP2R5A, PPP3CA, PPP3CB, PPP3R1, PPP4R2, PPP4R3A, PPWD1, PRICKLE1, PRKAA1, PRKAR1A, PRR11, PSIP1, PTBP3, PTEN, PTGES3, PTGFRN,
PTGS1, PTGS2, PTMA, PTP4A1, PTP4A2, PTPN12, PTPN14, PTPRE, PUM2, PXDC1, PYGL, PYGM, QKI, RAB10, RAB11A, RAB18, RAB19, RAB1A, RAB21, RAB2A, RAB37, RAB5A, RAB5IF, RAB6A, RAC1,
RAD21, RAI14, RALA, RAMAC, RAP1A, RAP1B, RAP1GDS1, RAP2B, RAP2C, RAPGEF2, RAPGEF6, RARG, RASA1, RASA2, RASA3, RASGRP1, RASGRP2, RASGRP4, RB1, RBM15, RBM34, RBM48, RBMS1, RDH10, REEP3,
RET, RETREG1, RFK, RGS1, RGS18, RGS2, RGS3, RGS4, RHOA, RIPPLY1, RMND5A, RNASE6, RNF115, RNF138, RNF144B, RNF2, RNF225, RNF38, RNF39, ROCK1, RORC, RPE, RPP30, RRAS, RSBN1,
RSBN1L, RSPRY1, RSRC2, RTN3, RTN4, RTN4R, RUMY1, RWDD2A, S100A10, S100A4, S100A6, S1PR1, SAMD14, SAMD3, SAMD9L, SAMHD1, SAR1B, SAXO6, SCN1B, SDC3, SEC24A, SEC62, SELENOK, SELENOT, SEMA7A,
SEPTIN7, SERINC1, SERP1, SERTAD2, SFPQ, SFR1, SGK1, SGO2, SGPL1, SGPP1, SH2D1A, SH2D3C, SH3BGRL, SHC4, SHCBP1, SHISA2, SHOC2, SHOX2, SIRT1, SKA1, SKIL, SLAIN2, SLAMF1, SLC15A1, SLC18A2,
SLC19A2, SLC22A15, SLC22A3, SLC25A27, SLC25A46, SLC27A6, SLC30A1, SLC35D2, SLC35D3, SLC37A3, SLC40A1, SLC45A4, SLC4A10, SLC6A19, SLC7A7, SLCO2B1, SLCO3A1, SMAD4, SMAP1, SMC5, SMC6, SMCHD1, SMCO3, SMIM15, SMNDC1,
SMS, SMURF2, SNAP47, SNRNP27, SNX25, SOAT2, SOCS2, SOCS6, SOX4, SOX8, SP3, SP4, SPAST, SPC25, SPCS2, SPI1, SPIC, SPNS2, SPRED1, SPTSSA, SPTY2D1, SRGN, SRP19, SRP9, SRSF11,
SRSF3, SSR1, ST13, ST3GAL2, ST6GAL1, ST8SIA4, ST8SIA6, STK10, STK17B, STK24, STRN, STX1B, STX3, STYX, SUB1, SUMO1, SUMO2, SUZ12, SYAP1, SYDE2, SYNDIG1L, SYPL1, SYT13, SYT14, TAF13,
TAF5, TAF7, TAGAP, TAGLN2, TBPL1, TBXAS1, TCEA1, TCF7L2, TDRP, TENM4, TENT4B, TENT5A, TES, TEX30, TFRC, TGFBR2, TGM2, THAP1, THOC7, THRB, TIGD2, TIMP4, TIPE2, TLE2, TLE6,
TLK1, TLR8, TMC3, TMED2, TMED5, TMED7, TMEM123, TMEM132C, TMEM237, TMEM243, TMEM26, TMEM37, TMEM63C, TMEM64, TMEM65, TMIE, TMOD3, TMPO, TMPRSS7, TMSB10, TMSB4X, TMX1, TNF, TNFAIP2, TNFAIP8,
TNFSF11, TNFSF4, TNKS2, TOB1, TOP1, TOPORS, TPM1, TPM4, TPX2, TRA2B, TRAF5, TRAF6, TRAM1, TRAPPC6B, TREML2, TRIB1, TRIB2, TRIM16, TRIM33, TRIM36, TRIM58, TRIM59, TRPA1, TRPM6, TSC22D2,
TSPAN32, TSPYL1, TTC39B, TTC39C, TUBA1A, TUBA1C, TULP4, TWF1, TXNL1, TYROBP, UBASH3B, UBE2A, UBE2C, UBE2D3, UBE2G1, UBE2J1, UBLCP1, UBQLN2, UBQLNL, UBXN8, USP24, USP25, USP33, USP46, UST,
VAMP3, VAMP4, VAPA, VBP1, VCAM1, VEZF1, VIM, VMA21, VNN1, VSIG2, VSTM4, WASHC4, WBP4, WDFY1, WIPF1, WNT5B, WNT8A, WNT9A, WSB1, WSCD1, XIRP1, YAF2, YIPF5, YTHDF3, YWHAB,
YWHAZ, YY1, YY2, ZBTB10, ZBTB14, ZBTB33, ZBTB41, ZCCHC10, ZCCHC14, ZCRB1, ZDHHC20, ZDHHC21, ZFAND5, ZFAND6, ZFP36, ZFP36L2, ZFR, ZNF281, ZNF316, ZNF326, ZNF521, ZNF608, ZNF703, ZNF704, ZNF706,
ZNF831, ZNRF2, ZSWIM6

Decreased expression (620):
AK4, KRABD3, GALNT2, ABHD11, PRSS36, LTO1, DYNLT5, SLC25A22, CDYL2, STK4, TMC6, BLTP3A, PNCK, CCND2, LDLR, SHISA4, GBF1, MINK1, STK35, CDKN1A, DBP, MED12L, CSTF1, CRAT, SLC7A4,
ARHGAP9, C6orf118, TRAF3IP3, MINDY4, ACP6, TREX1, PEX26, RAB34, ARL3, PODXL2, NMNAT3, CLCN2, OBSL1, SLC5A6, LDAF1, FBXL15, HDAC11, SLC37A1, COL9A2, SH2D4A, DRC4, HYAL2, TMEM242, LCK, FBXL18,
HOXA4, CYB561A3, SLC22A17, SIX5, GFRA4, KIAA1549, TTC28, LSS, EMILIN1, ARRDC5, NIM1K, SORCS2, EEPD1, CARS2, GPRC5B, TMEM221, CAMK2G, MAN2A2, HOXB4, PCYT2, FHIP2A, NICOL1, CDH5, KCNA3, PATZ1,
RNF157, HIF1AN, TTC34, MAP3K20, CCHCR1, TDRD5, RYR1, NPHP1, DAPK1, LIME1, RNF112, KHDRBS3, PCGF2, TET3, TRUB1, RAB11FIP5, DDI2, TM7SF2, EME2, CUL7, ACOT6, OCIAD2, COL4A1, UBXN11, DIPK1B,
CTSD, CPXM1, SLX1A, MATCAP1, RGCC, KLHL42, PPP1R12B, GLYCTK, ZNF710, BNC1, LMLN, FADS1, TMC8, ITPR1, CYB5D1, TYW3, NFKB2, LRMDA, HLA-DMA, SH2B2, CLIC3, TMEM151B, RIMBP2, GARIN5A, SEC31B,
CAMSAP3, PRODH, TWNK, EML1, BBS1, SLC37A2, PEX10, GSTO1, RNF169, PGS1, SFXN3, AFF1, C19orf44, RECQL5, RAB3IP, PGAM2, ASB16, NNAT, FAM171A1, NR1D1, SMTN, TMEM229B, PAQR4, WWOX, PRDM5,
PCOLCE, SPIRE1, TMEM91, HS6ST1, ENSA, ABHD16B, FER1L5, NHERF2, SRRM2, SNAP91, PLPP7, TNFRSF1A, SFXN2, AMIGO1, WDFY4, SHFL, TBC1D16, IFT172, FADS2, LDHB, OSBPL6, SOAT1, ARPP21, DPP7, PIK3R5,
ENTPD6, IDH2, MGAT1, ABLIM1, TP53I13, AMDHD1, GABRA3, RNF122, SPRING1, PARP8, DYNC2I2, NAXD, CEP164, LRP1, SUSD4, SATB2, BFSP2, PARD3B, ACY1, TPPP3, CFAP126, GNGT2, EMID1, INHA, FOXRED2,
DNM1, GAN, GPR161, ZNF169, OSGEP, METTL27, INSL5, NALF2, AGBL5, TMEM8B, LY6D, TBC1D24, RNF41, PECR, MRAP2, LMAN2L, ZSCAN21, TMEM205, ITGA5, ADAM11, LRAT, CEP104, SMIM5, NFKBIE, FNDC4,
SLC29A2, MANSC1, SCARB1, TMEM240, ARMC7, VKORC1, SLC16A5, OXCT2, HEXA, LHFPL2, DTX3, DOCK6, UHRF1, DNAAF8, SRCAP, TEX44, KCTD2, PLA2G4A, DHCR7, CRACDL, DLG4, EIF2AK4, CACNG3, SYNJ2, ZMYM3,
POFUT1, CD200, DNAH17, GFI1, HKDC1, RPS6KC1, ESRRG, ASAP3, KCNG3, IVD, PITX3, HINT2, B3GALT5, CCDC40, GOLGA2, VAV2, WNT8B, PRSS57, MYRFL, MYO18B, PLEKHN1, ZNF827, PYROXD2, IFTAP, C1orf50,
TAMALIN, MTHFSD, PNKD, ZDHHC14, ZDHHC24, PRAG1, LIMK1, NOTCH3, SNX30, ABHD14B, CD320, SLC35B2, RAG1, ERICH6, TTLL9, PLIN3, C20orf96, IGSF9, MSANTD3, TMPRSS4, SGCG, GIPC3, CPD, RIMS3, MEAK7,
RAB44, CCM2L, COMP, INAVA, SFXN5, SLC25A23, ATOSA, CCS, NDRG1, KANK3, TMPPE, SOX15, NCS1, ADAMTS17, NES, CHRNA9, MYH7B, MED22, TOR4A, RNFT2, MSRB2, ZNF296, TLCD2, RAB11FIP4, PAK1,
SAYSD1, TMEM50B, RPS6, SYK, PICK1, CFAP410, FMN2, LENG8, PRKAR2A, NCSTN, RTL5, ALPK1, TMEM231, SCNN1A, AKAP6, C19orf12, HSDL1, FBXO24, CDK20, BCL11A, GNG7, HDHD5, MFRP, REEP6, PDRG1,
BAZ2A, NPRL2, EVI5L, CACNA1C, FRMD6, ERLN, KCTD19, BAHCC1, MMAB, ZFYVE26, LZTS2, ATOH8, BBS4, NKPD1, ITPR2, ARV1, ALDOC, ITGB4, FAM167A, PTPN7, EBPL, ELOVL3, CERS1, TERT, PLCXD1,
TESMIN, ACVR2B, NUP210, GPR25, PPT2, PPCDC, FBXW9, KCNH3, MYC, COQ2, KAT6B, ERN1, SCARF1, DNLZ, LYRM9, HID1, DSTYK, SFI1, ADCK1, ANKS3, ST6GALNAC6, PNMA8B, DCLK2, IL27RA, SNX21,
FRMD4A, NCF2, REPIN1, PMVK, TMEM38B, TMEM63B, MARVELD3, CGREF1, QSOX2, SORT1, PHLDB1, TMEM107, H6PD, PPP3CC, PTPRK, NEK8, XRCC3, ADAMTSL2, TRIM46, HEXD, PPT1, PPM1F, GIPR, LTBR, CD3E,
IQSEC2, ATXN7L1, KHK, MSH5, DHTKD1, HMBOX1, DCXR, UCK2, CRTC1, HIPK2, SDK1, FADS6, FBF1, LMNTD2, RNPEP, ANGPTL7, SPATA45, CMTM8, C8orf48, VPS39, EML2, DNTT, TMED3, ANGPT4, PSTPIP1,
TOR3A, AVPI1, MBTPS1, SLC27A2, SNX22, PSD, TNNI1, RAPGEF4, KIAA1614, CA9, C17orf67, C9orf50, TNFRSF14, GNE, PALM3, PXDN, PER3, ARL5C, UBA7, FBXO25, MKRN3, CDR2L, ZNF324, EFCAB12, CCDC9B,
ABHD15, ANKRD23, TOM1L2, ALPK3, CRB3, ARHGAP32, VIPR2, SNX9, TRPT1, IFT140, HELZ, VOPP1, TBC1D8, ZSCAN18, TRIT1, CCDC57, MEIOSIN, GPR179, SYTL3, HMGCS2, NPC2, CTIF, HDAC4, ZCCHC12, WDR6,
NTHL1, BTRC, CLDN4, CAMKV, ROGDI, SDR42E1, RELL2, CPSF4L, PSAP, RUSF1, TLE3, BCL7A, GLI1, TAF1C, PCSK4, ADAMTS8, KSR2, LMOD1, CDC42BPG, LYSMD4, HLA-DMB, CD79B, LDB1, RNF186, TBC1D10C,
LIFR, DGKQ, SLC12A7, DBI, NKAIN1, EXOSC7, AAK1, SIRT4, GRIK5, LRTM2, SERAC1, RGP1, ZNF687, DEGS2, ART1, CLCN5, SALL2, PGPEP1L, COL15A1, AP4M1, CARMIL2, ARPIN, RCSD1, SLC68A1, DHRS3,
ADAP1, ADAM15, CCDC137, MGMT, PKDCC, PHLPP2, GAA, LYN, TMCC2, KYAT1, SMARCA4, PRCP, ZFYVE21, MAPKBP1, TMEM265, ZNF512B, CTSF, NSG1, CHCHD6, PADI6, CUL9, SLC6A6, JMJD8, PPFIA4, VAMP1,
PDZD7, LEMD1, CD3G, EPHX3, ZNF512, ZDHHC1, MVD, METAP1D, MTHFR, LAMA4, FAM131A, BLCAP, TMEM131, DIDO1, PTCRA, DNASE1, ARHGAP24, INS, ZNF629, ENGASE, MEGF8, LANCL1, RAPGEFL1, TRAF1, BTBD16,
ZNF346, WHRN, GSE1, KIAA0319L, LTBP3, SPNS3, CACNB1, MAGEE2, CUEDC2, ZNF526, SLC5A9, SNTB1, ALPL, GTPBP2, FKBP5, FBXW8, RASL10A, SLC22A23, POMGNT2, DBH

Gene set: GSE129244_3_v_1_lmo2_mouse
wild type dn2/3 replicate cd4 cells cell subtype vs lmo2tg ldb1 ko dn2/3 replicate cd4 cells cell subtype (RummaGEO, )
Study: GSE129244
Link: https://rummageo.com/term-search?q=GSE129244
